BRD-K86761848_-666_HA1E_6.0_h_10.0_um
Homo sapiens, Harmonizome dataset LINCS L1000 CMAP Signatures of Differentially Expressed Genes for Small Molecules

Set type: small molecule perturbation
Association: gene-small molecule associations by differential expression of gene following small molecule perturbation
Measurement: gene expression by L1000 assay

Increased expression (60):
1060P11.3 AMDHD2 APOD ATF3 BTG1 BTG2 CA2 CDKN1A CHIC2 CNOT4 CXCL2 CXCL8 CYP1B1 DDIT3 DDIT4 DDX3Y DNAJB9 DUSP5 EGR1 EGR3 EIF2AK3 FOSB GADD45A GAGE3 GEM
HERPUD1 IER5 IGFBP5 IGHD IGKC IGKV3-20 IGKV4-1 IGLJ3 IGLV1-40 IRS2 ISG20 JUN LMO3 LTF MTHFD2 MYC NFIL3 NFKBIA NIBAN1 NR4A2 NR4A3 NTRK2 PER1 PLPP3 PMAIP1
PTBP2 PTGDS PTGS2 RIOK3 SCGB2A2 SELENOP SLC39A8 TFF3 TIPARP XBP1

Decreased expression (21):
- CDC42 (cell division cycle 42)
- SDC2 (syndecan 2)
- JPT1 (Jupiter microtubule associated homolog 1)
- FXYD5 (FXYD domain containing ion transport regulator 5)
- XIST (X inactive specific transcript)
- B3GNT1
- PGK1 (phosphoglycerate kinase 1)
- ADD3 (adducin 3)
- ANXA6 (annexin A6)
- XPNPEP1 (X-prolyl aminopeptidase 1)
- LMO2 (LIM domain only 2)
- RTN2 (reticulon 2)
- HSPA8 (heat shock protein family A (Hsp70) member 8)
- OXA1L (OXA1L mitochondrial inner membrane insertase)
- S100A8 (S100 calcium binding protein A8)
- ERBB2 (erb-b2 receptor tyrosine kinase 2)
- VAT1 (vesicle amine transport 1)
- FLNA (filamin A)
- S100A10 (S100 calcium binding protein A10)
- SLC16A3 (solute carrier family 16 member 3)
- MLLT11 (MLLT11 transcription factor 7 cofactor)
